Organism: Homo sapiens
Source: CM4AI KOLF21J CRISPRi Gene Perturbation Atlas, Harmonizome

Up-regulated genes (261):
AADACL3 ACAN ACTL8 ADAMTSL2 ADGB ADGRG1 AGAP2 AGT AKR1D1 ALS2CL AMDHD1 ANGPTL8 ANKRD33 ANXA1 AP4B1 APCDD1L APOH ARL5C ART1 ATP10B AZIN2 B3GNT8 BCL2L15 BEST3 BST1
C13orf46 C19orf67 C1QTNF7 C6orf118 C8orf48 CA4 CABCOCO1 CACNG2 CALD1 CALHM5 CASQ2 CBR1 CBX8 CBY2 CC2D2A CCER2 CCL27 CCR10 CD200R1L CD48 CD52 CD7 CD8A CDH17 CDK6
CEMP1 CFAP141 CFAP206 CFAP299 CFAP73 CHRNA9 CLCA1 CLIC5 CLIP4 COL25A1 COPS5 COX4I2 COX7A1 CPLX1 CREB3L3 CREBL2 CSNK1E CSNK2A2IP CTAGE4 CTXND1 CYSLTR1 DOCK9 DUOXA1 DYNAP ENTPD3
ERICH6 EVPL FAM181B FAM90A1 FBXW5 FER1L6 FGF21 FITM2 FNDC8 FOSB FRK FSHR FZD1 GALR3 GARIN6 GBP1 GCM1 GCNT7 GNGT2 GOLGA8K GPRIN1 GRM5 H2AC1 H3C13 HACD1
HAO2 HGF HLA-DOB HLA-DPA1 HNF1B HOGA1 HSPA5 HTRA3 IAPP IGFL3 IGIP IK IL17C IL17REL IL23R IQSEC1 IQSEC3 IRAG2 IRX5 ITGB7 IZUMO4 KAT6A KCNJ8 KIF19 KLF2
KLHL35 KRTAP13-4 LCN15 LGALS7B LHX1 LKAAEAR1 LMNTD1 LOC102724877 LRCH3 LRRC66 LVRN MANSC1 MAP3K19 MAP3K7CL MAS1 MEOX1 MEOX2 MMP1 MMP12 MORN4 MUC16 MUSTN1 MYT1L NDNF NECAP2
NMU NMUR2 NOD2 NPSR1 NTF4 NTNG2 OGDH OR10A2 OR51M1 OR5P3 OTUD4 OXT P2RX3 PDE7B PLCD4 PLGLB2 PLOD2 PNPLA5 PPP1R14C PRAM1 PRB4 PRR23A PRSS53 PSD4 PSMC6
PTPN22 PURA PVRIG QSOX2 RAD9B RAG1 RASSF9 RBM10 REXO1 RHCG RNASE9 RRH RSAD2 SERPINA10 SERPINB8 SERPIND1 SGCG SGSM3 SH2D4B SHC2 SIRPB2 SKIC3 SLC13A3 SLC22A6 SLC22A7
SLC35A5 SLC6A12 SMIM31 SMPD2 SMYD4 SNAI1 SOD2 SOWAHD SPATA33 SPATS1 SPMIP1 SPMIP11 STAM STK10 SULT6B1 SYT4 TAS2R46 TBC1D31 TBX20 TBX3 TDO2 TEX19 TEX22 TEX29 TF
TFAP2E THEM5 THRSP TLCD2 TM4SF1 TMC2 TMEM132D TMEM176B TMEM238L TMEM255A TMEM31 TMEM47 TMPRSS11E TMPRSS13 TMPRSS3 TNFSF4 TNS2 TP63 TPPP TRIM17 TRIM31 TRIM73 TXLNB UGT8 UXS1
WDR5B WDR93 XKR3 XRCC6 ZBTB16 ZFP92 ZMYND12 ZNF365 ZNF396 ZNF408 ZPLD1

Silenced gene: TMEM51
